Organism: Homo sapiens
Source: KEA3, L1000FWD kinase drug targets library
Content: genes that change under drugs that target the kinase (L1000)

Genes (468):
ABHD11, ACOT9, ACP3, ACSL5, ACTG2, ACTN2, ADAM10, ADARB1, AGTR1, AHNAK, AIF1, AK1, AK5, AKR1C3, ALCAM, ALDH3A1, ANGPT1, ANKRD10, ANKRD12, ANXA10, ANXA2P2, ANXA4, ANXA6, AP3S2, APOC1,
ARHGAP29, ASPA, ATAD2, ATP2B2, ATP8A1, ATP9A, AURKA, AURKB, BACE2, BANF1, BIRC5, BMP2, BMP4, BUD23, C1QA, C1QB, CA2, CAMK1, CASP1, CASP2, CAST, CCL5, CCNA2, CCNB2, CCND1,
CCNE2, CCNG2, CD14, CD4, CD46, CD99, CDC20, CDC25C, CDC42EP4, CDC45, CDC6, CDCA8, CDK1, CDKN1A, CDKN1B, CDKN2C, CDS1, CENPA, CENPF, CENPM, CENPS, CENPU, CEP55, CEP70, CETN2,
CKAP5, CKB, CKM, CLDN10, CLIC4, CLU, CNPY3, COL1A1, COL3A1, COL6A2, COL9A3, CP, CPE, CRABP2, CRIM1, CSTA, CTDSPL2, CTNNBL1, CTTN, CXADR, CXCL5, CXCL8, CYP27B1, DAB2, DBI,
DCN, DEFB1, DENND5A, DEPDC1, DEPTOR, DHFR, DHRS2, DIPK1A, DIRAS3, DLGAP5, DLK1, DONSON, DPT, DPYSL2, DRAM1, DTL, DTNA, DUSP2, DUSP3, DUSP4, DUSP6, DZIP3, E2F2, E2F8, EAPP,
EFCAB11, EFEMP1, EGFL6, ELL2, ENPP2, EPHB2, EPHX1, EPS8L2, ERBB2, ERBB3, ESPL1, ESR1, EXPH5, EYA2, F3, FARP1, FASTKD5, FBLN1, FBXO11, FBXO5, FCER1G, FEN1, FEZ1, FHL1, FKBP11,
FLNB, FNDC3B, GADD45B, GADD45G, GALNT14, GALNT3, GALNT7, GATA2, GBP2, GINS1, GINS2, GJA1, GLS, GLUL, GMPR, GNAS, GNB5, GOLGA8A, GOLGA8B, GOLM1, GREM1, GTSE1, GULP1, H1-10, H1-2,
HACD2, HAT1, HCLS1, HERC5, HERPUD1, HJURP, HMGB2, HMGCR, HMGCS1, HMMR, HOPX, HPGD, HPSE, HSD17B2, HSPA1A, HSPA4L, HSPA8, IDH2, IER3, IFITM1, IGF1, IGF1R, IGF2BP3, IGKC, IKBKE,
IL1RAP, IL32, IMPA2, INSIG1, IRS2, ITGB3BP, JUND, KANK1, KCNJ16, KCNK1, KCTD14, KIF11, KIF14, KIF18B, KIF20A, KIF2C, KIF4A, KLF4, KLF6, KLHL21, KLHL41, KLK5, KLRK1, KRT15, KRT4,
L1CAM, LAPTM4B, LAPTM5, LCN2, LDLR, LGR5, LIG1, LITAF, LMO3, LPL, LRP2, LSM4, LSM5, LST1, LTF, MACF1, MACROH2A1, MAF, MAFB, MAFF, MAOB, MAP7, MB, MBNL2, MCM7,
MEGF9, MEIS2, MGLL, MIS18A, MKI67, MLF1, MME, MMP10, MNS1, MOCOS, MPP1, MREG, MTCL1, MUC16, MX2, MYBL2, MYC, MYCBP, MYH11, MYL1, N4BP2L2, NCAPG, NCAPG2, NCF4, NCK2,
NDUFS8, NEAT1, NEB, NEFL, NEK2, NFE2L3, NFIB, NFKBIA, NOL3, NOTCH2NLA, NOTCH3, NPIPB3, NQO1, NR2F1, NRN1, NSDHL, NUDT1, NUP62, NUP85, NUSAP1, OGT, OLFM4, OLFML2B, OPN3, OSBPL10,
OSR2, P2RY2, PARP2, PBK, PCDH9, PDE4C, PDE4D, PDLIM5, PDXK, PECR, PENK, PER2, PFKM, PIEZO2, PIGP, PITX1, PLA2G2A, POU5F1P4, PPARG, PPFIBP2, PPP1R16B, PRC1, PRF1, PRNP, PROM1,
PRSS3, PTTG1, RAB29, RACGAP1, RAD23A, RAP1GAP, RAP1GAP2, RAP2A, RBM3, RBP1, RBPMS, RETREG1, RFC2, RFC3, RFC4, RFTN1, RFX5, RHBDF1, RHOB, RHOQ, RNASE6, RNASEH2A, RND3, RNF128, RNF167,
RPA3, RPL26L1, RPS4Y1, RRAD, RRAGC, RRAS2, RRM2, RTN1, S100A2, S100A7, S100A8, S100A9, SACS, SAMD4A, SAMSN1, SAP30, SAR1B, SCD, SCD5, SCG2, SCGB2A1, SCNN1A, SEL1L3, SEMA6A, SERPINE2,
SERPINF1, SESN1, SFXN3, SGCE, SGK1, SHCBP1, SHOX2, SLC12A2, SLC1A1, SLC20A1, SLC2A3, SLC2A6, SLC31A1, SLC38A1, SLC38A2, SLC6A14, SLCO4A1, SLPI, SMAD1, SMAD3, SMC2, SNX11, SORBS2, SPA17, SPAG16,
SPAG5, SPARC, SPC25, SPINK1, SPRY2, SRC, SRPX2, SRSF7, STEAP1, STOM, STX3, STX7, SWAP70, SYNM, SYT1, TACC3, TACSTD2, TAP1, TBC1D31, TECR, TFF1, TFF2, TFF3, TFPI, TGFBR3,
THBS4, TK1, TLR4, TMEM140, TMEM43, TMOD1, TMPRSS3, TNFSF10, TNNC2, TNNT1, TOB1, TOP2A, TPD52L1, TPM2, TPM4, TPPP3, TPX2, TRAF4, TRAF5, TRIM2, TRIM22, TRPM4, TSPAN13, TSPAN4, TSPAN8,
TSPYL5, TTK, TTN, TUBA1A, TUBB2A, TWIST1, UBAC1, UBE2C, UCP2, VIM, VNN1, VPS13C, WARS1, WFDC1, WIF1, WSB2, XYLT1, ZWINT

Set: AKT1.AKT2.AKT3 CPC006 HT29 24H:BRD-K68065987-300-03-4:10
